Silenced gene: H2BC4
Species: Homo sapiens
Database: CM4AI KOLF21J CRISPRi Gene Perturbation Atlas, Harmonizome

Up-regulated genes (176):
ACER1, ADGRG7, ALDH3A1, ALDOB, ANKRA2, ANKRD30A, ANKRD61, ANXA13, APBB1IP, APPL2, ARHGAP40, AWAT1, BCL10, BHLHA9, BLNK, C11orf87, C19orf38, CABS1, CACNA1I, CALHM5, CARNS1, CBX8, CDC16, CFAP45, CFAP47,
CFHR2, CFHR3, CLIC5, COL11A2, CRX, CSAG3, CTAGE4, CX3CR1, DBX2, DDB1, DDX25, DHH, DHX58, DMRT1, DMRTB1, DOCK7, DTX2, EGR2, EOMES, EPOP, EPX, FAM20B, FBXO27, FBXO39, FCN3,
FMR1NB, FOXN4, GALR3, GAPDHS, GDAP1L1, GDF6, GH2, GIMAP4, GJB6, GLOD5, GNAT1, GNMT, GOLGA6L7, GOLGA8H, GORASP2, GPR12, GPR150, GPR22, GTPBP8, H2AC19, IER5L, IGIP, IHO1, IL2RB, IMPG1,
IQCE, ISL2, ITGAX, ITPKA, KCNA3, KCNE1, KCNJ5, KCNS1, KIF3A, KISS1, KLHL6, KRTAP5-2, LGALS9, LHCGR, LRRC14B, LRRC3C, LRRIQ4, LTAP1, LYL1, LYVE1, MAGEB1, MAGEH1, MAN1C1, MBOAT4, MBOAT7,
MORN5, MPO, MROH5, MYMK, MZB1, NHLRC4, NIM1K, NXPE1, NXT1, OAS2, OCM, P2RY13, P4HB, PABPC1L2B, PDCD1, PDZRN4, PECAM1, PERP, PGR, PHACTR3, PHOSPHO1, PIP5KL1, PNLIPRP1, PRAP1, PRSS21,
PTGER1, PTPN18, PYHIN1, RAB36, RIPPLY2, RNF227, RSPO1, RTBDN, RTN4RL1, SBNO1, SEC14L3, SERPINA10, SERPINB5, SERPINB8, SIX3, SLAMF1, SLC22A13, SLC2A2, SLC6A20, SMIM15, SNRNP200, SNX16, SOAT2, SPAG8, SPATA25,
SPDYE11, SRARP, SSU72, TAF7, TAF9B, TBC1D3L, TCAF1, TESPA1, TET2, TM4SF20, TMPRSS13, TNFRSF10C, TNFSF13, TRAM1L1, TRIM31, TRPV6, TSPAN16, TSPAN8, TUBB1, TYRP1, UCP1, UPB1, XCL2, ZHX3, ZNF366,
ZNF596
